# Castanospermine

Organism: Homo sapiens
Source: Harmonizome dataset DeepCoverMOA Drug Mechanisms of Action
Set type: drug perturbation
Association: gene-small molecule associations by differential expression of gene following small molecule perturbation
Measurement: protein expression by mass spectrometry

High expression (94):
HNRNPU, SHANK2, ERICH5, CCDC57, STMN1, ATG14, PREX1, STMN2, F2RL1, LYST, ZFHX4, ZYX, PTMA, TNFRSF1A, MAN2C1, FUBP1, ABCA3, CDC26, DERPC, COA6, CD320, TPM3, TANK, ERVMER34-1, TPM4,
JPT1, PSME1, CLU, NRBF2, PPIE, CALM2, CDK2AP1, RPL37, TMEM64, ZWINT, TPM1, GTSF1, NPTXR, NDUFS6, RAB5IF, H3-3A, DYNLT3, TSSC4, SMIM12, WTAP, TMEM184B, SCARA3, LINGO1, MT2A, RCN1,
CALU, NENF, SLC2A3, CSTF2T, TPM2, NHP2, ZNF503, PPP1R14B, CD2BP2, TIMM13, ATP5PD, TMOD1, ZXDC, IGBP1, CNPY2, SUMO3, BAG3, MARCKSL1, RAD23B, TAF10, ASIC1, RAMAC, ENTPD2, PIGW, ATOX1,
STAM, BCL10, CRIPT, ENY2, CD58, CARHSP1, CCN3, LMBRD1, KHSRP, TTC1, PCBD2, SCNN1A, AK2, NAV2, BCL9L, RPL15, ANP32A, PNPO, COA7

Low expression (100):
SBSN, FAT4, ZNF449, VAV1, DNAH12, ACTBL2, DOCK3, CNTLN, ZFP37, IL17RB, RGPD8, C2orf42, ARHGEF19, CD82, MITD1, PTPDC1, ORC3, PHF1, HAPLN3, SAXO6, ZNF189, CCDC112, CSNK1G1, ROS1, AZGP1,
CORO2B, DNAH14, DUOX1, SELENBP1, HSPA8, ABCD4, BCLAF3, ACAP3, HYAL2, WSB1, LMO4, PSEN2, JARID2, ZSCAN25, HEXIM2, MRPL57, MAST1, FBXO46, ZNF791, ZC3HAV1, ZNF524, LAMA5, NAGPA, CCNDBP1, SLC25A37,
B3GNT3, DST, GPATCH2L, ZNF286A, KCTD6, ZNF394, FAM222B, UHMK1, PON3, LIME1, PIP, DDX46, AKAP6, EYS, FTL, HHEX, AP1S3, ZNF446, BORCS6, MYH6, ANK2, MCOLN3, MARVELD3, PCLO, KLHL21,
VMA21, PJA1, IER5, USP46, SMYD4, ZNF484, TMC4, SAYSD1, PTK2B, FGF2, HACD1, ABCC3, RNF13, ZDHHC9, MT1X, HRH1, NUDT18, RASSF8, PDE3B, JUN, PTPN3, CEP295, MGAT1, ING2, ANO8

Link: https://pubchem.ncbi.nlm.nih.gov/compound/54445
